Silenced gene: YIPF5
Species: Homo sapiens
Database: CM4AI KOLF21J CRISPRi Gene Perturbation Atlas, Harmonizome

Up-regulated genes (287):
SLITRK1 GPRC5A POLD1 TNIP3 C1R KCND3 MTHFD2 TACR2 APLP2 ADRA1B STK26 MAF1 SIM2 TGM4 ADGRE2 VMO1 OIT3 SFT2D1 SLC26A9 ADTRP TRIM7 MRPL2 ABHD13 SLC3A2 HCRT
ASCL5 HNF1A C3orf22 PGAM4 FICD AKR7A3 ARHGAP28 CRLF3 CST1 SEC22A BSX TIMD4 FAM163A OR4E2 ITPKA PGPEP1L OR2AG2 SULF1 PCDHB3 NEIL2 WFDC1 HSP90B1 CD34 ZGLP1 C17orf113
RUMY3 CSAG1 CFAP99 LRG1 TMPRSS11D PPP1R27 FSHR PCP2 PSORS1C1 DAPL1 PROC GTPBP2 RTRAF CIDEA LPO PANX2 SNTN C19orf67 DMP1 GLB1L DEFB134 MSC FOXD1 YTHDF2 ASAH2
ERFE GSDMA PIWIL3 GPC6 RGSL1 PODNL1 INSM1 TEX2 KNG1 NR1I3 B3GNT8 CLNK KLRF1 COL6A6 PPIB C9orf43 ADGRE3 TEX19 SLC7A5 TNFRSF4 EFCAB12 CD300A ABCC10 OR52H1 IL22RA1
H4C12 PCDHGA9 GALR3 TAS2R43 NEUROD2 COPE PTGDR CCDC74A DYNLRB1 FAM186A TGM6 FBXO16 CHAF1A SEC23A PCDHA6 C8orf89 IL2RG MUC1 SCIN PDIA3 ZNF831 IL36R TRPM2 DENND4A HUNK
CALR KCNK18 ROPN1L MYO5B RNF113B ADGB XIRP2 ABCB11 GRM8 OTUD6A TEX38 SLC5A1 SUSD1 CATSPER2 NOTCH2NLR SUPT6H CFAP97D2 PSMC6 SLC22A7 DSPP DIS3 MPL POTEF PTGS2 STAP1
SCAF1 PTGES UGT2B7 ZNF534 SLC9A2 SEC24D FDFT1 C1orf141 SDHAF1 CC2D2B MYOCOS LYSMD1 WNT3A PIK3CB ZNF705A SWI5 PLAAT2 CYP4F12 CCDC27 SP5 ZBED6 SLC25A6 ADGRB1 SLC10A6 CD48
SOX18 FAM131C C1orf116 CHRNA6 ICAM5 PBOV1 GDNF STKLD1 TMPRSS13 SPMIP3 STT3B KCNJ1 MRRF LEPROT ANGPTL3 RBMXL2 BMX SEC31A SSR1 DERL1 IDI1 TIMP4 RAB44 CALCA GGT5
HNRNPA1L3 LRIT3 GHITM CD226 C5orf46 FMNL1 EIF2AK4 ETNPPL SPINT3 NVL FAM240A C1orf232 CD101 BHLHA15 ATP13A4 DOK2 STAB1 CYP26B1 LOXL4 RBBP8NL ZNF383 GJA5 VBP1 PRPH ZNF98
TPTE ACSM1 KIF1A VXN DYNAP HAL SELPLG HEATR1 CRYGB AHI1 SLC6A3 POU3F2 HSPA5 CD79A PTK6 LY6H EDAR GPR26 ISOC2 HLA-DQA1 ERAS MKRN3 IMPG2 GPR68 ASB4
TEX12 DNAAF1 OR14A16 PDIA6 RACK1 KIF2B C5orf52 PVRIG CCDC17 FGF4 MSMO1 MTDH SDF2L1 SPAG6 SCN2A ZNF273 MLN FAM9B ZC3H11D TAF1D CLEC4C PAG1 FGF21 LBHD1 TAS2R5
KCNRG SOX13 ZNF662 CXCR6 PADI6 ARF4 GPR21 CYRIB PCDHB10 RHOBTB2 ZNF467 MDFIC2
